Silenced gene: RPS11
Species: Homo sapiens
Database: CM4AI KOLF21J CRISPRi Gene Perturbation Atlas, Harmonizome

Up-regulated genes (36):
ATP2A3, MMP26, SYT2, CDH12, ZNF84, ZNF19, GSDMB, MPV17L2, UBALD2, RTN4R, H2AC13, UBA52, CHST6, CD19, C9orf153, CD164L2, HS3ST2, MCOLN2, S1PR2, NAXD, DNAAF8, INTS6L, FBLN5, DHRS9, MINK1,
DNAH7, ENOX1, SBSPON, ARV1, RNF31, TRMT61A, NDUFAF6, KCP, LPAR1, RPS6KA4, ZNF585B
